Gene set: LJP009 HA1E 24H-KIN001-265-10
Species: Homo sapiens
Database: Enrichr library LINCS L1000 Chem Pert
Set type: genes differentially expressed after treatment with a drug or compound
Resource: https://clue.io/

Up-regulated or higher (33):
RBP1, MXI1, MYH11, MEGF9, CDK4, SPP1, AKR1B10, ASCL1, PTGIS, ATP9A, AMDHD2, CHI3L1, GPX4, MGST3, AKR1C3, IFI44L, IMPA2, GNPDA1, B4GALT5, AKR1C1, NR1H2, PHGDH, ABCC5, CAMK2N1, PEBP1,
COL3A1, VAT1, LCN2, SFRP4, AKR1C2, TARBP1, IL1R1, CSRP1

Down-regulated or lower (27):
ITM2A, JCHAIN, MYBL1, TNFRSF17, TSPAN4, PLEC, KDM6A, EIF5A, ZBTB38, CCDC92, TSPAN13, BNIP3, SLC16A3, CD58, DNAJB1, PLOD2, FKBP11, FNDC3A, EIF1AX, MAGEA3, AZGP1, FKBP14, PHLDA2, FGFR2, ELK3,
PHLDA1, IL7R
